Set: MDH2
Organism: Homo sapiens
Source: Enrichr library LINCS L1000 CRISPR KO Consensus Sigs
Set type: genes differentially expressed after knockdown, knockout, mutation or overexpression of the named gene
Resource: https://maayanlab.cloud/sigcom-lincs/#/Download

Up-regulated or higher (235):
ACADVL, ADD2, ADM, AGTR1, AHNAK, AKIRIN1, ALCAM, ALDH5A1, ALDH8A1, ANO1, AREG, ARGLU1, ARHGAP44, ARID4B, ARL4A, ARL8B, ARMCX6, ASS1, ATP8A1, ATP8B1, BEX1, BRD2, C4BPA, CACNA2D2, CALCA,
CCDC92, CCL13, CCL18, CCT2, CD1E, CD302, CD36, CEBPA, CEBPB, CEMIP2, CERS6, CFDP1, CHAC1, CHMP4A, CHORDC1, CHST2, CLIC2, COL3A1, CPB1, CRABP1, CRABP2, CREG1, CRIP1, CST1, CTNND1,
CXCL12, CXCL14, CXCL2, CXCR4, DACH1, DAXX, DCN, DDX3Y, DNAJC12, DNASE1L3, DPYSL2, DSP, DYNC1LI1, EFL1, EHD3, EIF1AY, EIF3M, EIF5B, ELF5, ENO2, EPCAM, EPS8, ESD, FAM111A, FAM13A,
FEM1B, FGG, FGL2, FIG4, FKBP11, FLRT3, FMO2, FNBP1L, FOLR1, FOXE1, FOXJ3, FTH1, FUBP1, FZD1, G3BP1, GNL2, GPNMB, GRSF1, GSE1, HECA, HLA-DPB1, HLA-DQA1, HMGCS1, HOXC10, HOXC6,
HTATIP2, IER5, IFI30, IGFBP5, INHBA, INHBB, INTS13, INTS6, ITGBL1, ITPRID2, JCHAIN, JMJD1C, KCMF1, KCNAB2, KCNJ16, KCNS3, KDM3A, KDM5D, KRAS, KRT14, KRT15, KRT19, LBH, LEF1, LEPR,
LONP2, LRRC8D, LUM, MAFB, MAGEA3, MAGEA6, MARCKSL1, MCOLN1, MEAF6, METAP2, MGAT2, MMP1, MRPS30, MXRA5, NAP1L2, NAXD, NEFM, NETO2, NFKB2, NKX2-1, NOTCH2, NOTCH2NLA, NPY1R, NRIP3, NRN1,
NUP43, OGT, OPN3, OSBPL8, OXA1L, OXTR, PAK1, PCCA, PCDH8, PCDH9, PCK2, PCSK1, PELI1, PIEZO1, PLAAT3, PLEKHM1, PLIN2, PLK2, PODXL, POLG2, POSTN, POU2AF1, PSMF1, PTGER4, PWP1,
RAB6A, RBM34, RDH14, REEP1, RET, RGCC, RNASE6, RND3, RPS4Y1, RRAS2, RREB1, RSRP1, S100A10, SAV1, SCGB1D2, SCGB2A2, SELENBP1, SELENOP, SEMA5A, SERPINA1, SERTAD2, SFTPB, SFTPD, SH3BGRL3, SLC35G2,
SLCO2A1, SMYD2, SPATA20, SPINK5, ST6GALNAC2, STC1, STC2, STK26, TAGLN2, TARDBP, TAX1BP3, TFF1, TFF3, TG, THY1, TIPARP, TMEM158, TMEM176A, TMEM176B, TNFRSF21, TP53I3, TPBG, TRAPPC3, TRIM36, TTC39A,
TUBB2B, UCP2, USP7, VAMP1, VDR, WEE1, ZBTB11, ZFC3H1, ZNF266, ZNF589

Down-regulated or lower (248):
ADAM10 IFI44L ELN HLA-DMB IFI6 SLC2A5 PLAC8 CKM OPHN1 PYGM GATM RAB31 EMX2 DNAJA3 NRCAM GAPDH PRG2 GPM6A ARPP19 SLC44A4 OGN TGFB2 ABLIM1 UPP1 LRIG1
PLP1 ADCY2 ZNF423 THBS4 CA2 CUX1 TNS3 FERMT2 BIN1 LGALS3BP ATP1A2 MDH2 TCF21 LCN2 BST2 HERC5 SCRG1 SGCE GRB7 DLK1 CLC TRRAP CAV2 FLNA PDIA4
UBE3C GSN GNG11 NDUFB2 DOCK10 COL5A1 KCNMB1 RPS6KA1 ITM2C PPP1R3C BAMBI ANXA3 COPS6 ACTN1 HUWE1 U2AF1 TGFBR2 SFN TGM2 IFIT3 MEIS2 MANSC1 GBP1 GABRE PLA2G2A
FXYD1 NKX3-1 MEIS1 TRAM1 MUC16 CRISP3 RASSF2 TFPI2 LAPTM4B SLC25A13 PAXIP1 DEFA4 MYOT CSTA BACE2 RTN2 ABCC4 CNPY3 BSG C1R AXL NPY C3AR1 EPHX1 S100P
IKBKE TPM3 NQO1 CALD1 NACC2 NBL1 BAX SYNM TMEM248 MB ARPC1B MGAM NUP205 PLXNB1 TF PTGDS TCAF1 PSMB9 MX1 PTPRZ1 CORO1A ABHD6 CD320 MXRA7 FABP5
ANPEP ARNT2 BAG2 PDLIM3 HHEX FIS1 PBX1 DLD PHGDH ITGAE ITPKB DES PTP4A3 OLFM4 CLEC5A FBN2 UQCR11 SORBS1 PUDP HBB IFITM3 FLNC GOLM1 CEACAM6 CLEC2B
MCM7 WWTR1 VWF NYNRIN TGFB1I1 SCD5 PECR FHL1 ATP5MF SELENOW SVIL COQ8A BCHE CSF2RB TPM2 SCARB2 CAB39 CSGALNACT1 FGFR3 WFDC1 MELK GAREM1 ABCG2 GNG12 ALDH1A3
CHCHD2 PDAP1 SPAG6 RSAD2 TYMS PDLIM7 CAV1 DHRS3 SRGN TNNT1 SAMSN1 CNN1 NCAPG2 CYTL1 SMC1A HELLS TNFSF10 HTRA1 SDF4 AP1S1 PRMT1 GFAP STOM ARPC1A TSPAN12
SMTN LDB3 IFIT1 TGFB1 ALDH1A1 IDH2 PITX1 MCAM PLN MYBPC1 FAM107A SLN COX7B TPM4 SRC AHNAK2 PCNA NPAS2 FEZ1 GNB2 CCNA2 ALOX5AP MMP9 CKB BAZ1B
CILP ZKSCAN1 SORL1 ACTG2 JAM3 EFEMP1 MTUS1 UGCG SHC1 KIF5C CD74 MLC1 LOXL2 S100A2 MATN2 SFRP1 F2RL1 FLNB IMPA2 AKR1B10 LGALS1 PTGIS CDKN2A
